Silenced gene: HAUS4
Species: Homo sapiens
Database: CM4AI KOLF21J CRISPRi Gene Perturbation Atlas, Harmonizome

Up-regulated genes (355):
TEKT2, SLC39A13, FITM2, OR13G1, RRH, TMEM132C, SLC12A1, NPL, ZNF628, NWD1, CSGALNACT1, ARF3, SALL1, DUSP26, TLR3, BTNL8, GAREM1, SMIM22, ABHD15, RBM44, ZNF765, TLE2, MTNR1A, ASNS, NCAN,
DYNLT5, NATD1, SLA2, DYDC1, TMEM150B, RTBDN, PHETA1, KLK7, USP13, CARMIL3, ZNF420, TNS2, WDR5, MCOLN3, HID1, STARD5, TMEM218, SGSM3, ZNF112, MYORG, DYNC1LI1, TBX20, TMEM74B, GNB1, FBXO6,
SHQ1, HCRTR1, MTLN, PITX3, TNFSF11, MAP1A, ELOA2, RHCG, TLR7, CHST15, PON1, RUNDC3B, MAL2, LGALS9, ARL9, EMCN, CPLX1, CFAP126, GNAT2, UPK3BL2, SMARCA1, SLC8B1, KCTD21, ITGB1, C5orf34,
CADM4, TCTA, SLC16A13, PI15, SHCBP1L, B3GALT4, ENDOG, LIG4, PSD4, DHX58, INSYN1, MANSC4, SNPH, ADAMTSL4, ADAD2, NRAS, TRARG1, CPSF7, MESP1, SS18L1, FCSK, NFATC2, CSTPP1, FIG4, RYR2,
ALG8, FAM222A, XXYLT1, CCNF, OR2B6, C20orf204, ZNF365, SMLR1, IL21R, BCL7A, PFKFB1, PLA2G7, FBXL17, NDC80, FGF23, XIRP2, CLRN1, IL17C, SFRP4, HIGD1C, CLNK, SH3TC2, MRO, OVCH2, SWT1,
BMP8A, NPIPA2, H3C4, ARHGDIG, CCL27, ACP4, PCDHGC5, GABRD, RBPJL, NME3, ADAM11, CD47, DNAL1, CCDC78, ALPG, ADH4, ANAPC2, CRIP2, IRGM, CHST13, LRRC31, LINC02798, SCARF2, ZNF17, ZNF396,
SFTPD, DNASE1, TBXAS1, SCN3B, KHDRBS2, MAP1LC3B2, RASA4, KLK8, APOLD1, TSGA10IP, SPINK2, CHTF8, OR52A5, ZNF446, STAMBPL1, RAB7B, VCF2, SEPTIN4, IFFO1, IRAK2, NLRP1, CACNA1S, KCNK7, MRPS33, IRF8,
C14orf39, TPPP, SERF1A, CHD8, SLC46A1, MYB, LDB3, EBI3, CATIP, NDUFB1, CXCR5, ZFP92, RAB10, WDR81, TMPRSS7, KCNJ3, DNA2, EFNA5, CLDN18, TUFT1, CAMK1G, PTGDR, SLC22A4, PRKCD, ADAM8,
FGR, NUDT19, KRT222, HIGD1B, PCDHGB7, FOXI3, CFAP99, IL6R, CNN2, SMG6, ACSS1, PCP4L1, PCDHGA2, FKBP6, DLG2, DR1, EMP1, LIG3, TRHR, SLC9C2, MMP20, PCGF3, GPR183, PTGFR, TDRD7,
FAM50B, VPS18, ZNF860, POLR2A, GASK1A, MTM1, MAPT, CDH6, GLCCI1, OSBPL5, MUSTN1, TMPRSS11D, HSBP1L1, KIAA1586, HUS1B, ABLIM2, GOLGA8R, KCNMB1, DOK1, LRRC32, SCN1B, TMPPE, OSGIN1, C22orf31, RUMY3,
WFDC13, MEIS2, SMTNL1, SCN10A, NWD2, TAMALIN, PPARD, APOB, INHBE, REC114, RASGEF1C, ZC3H12A, CRYBB2, TNFRSF9, ADAM2, HAPLN1, PDGFRA, OR56A4, SIRT4, INPP4B, EPPK1, ZNF823, ITPKB, MAP4K3, PHLPP1,
CNTNAP3C, SMG5, MYL5, GABBR2, IPCEF1, MSR1, FSD2, MAGEA4, TUBA8, LRRC26, ZNF93, TMEM100, CD101, GPR21, PLPPR2, HDGFL2, C3orf49, SLC51A, LAMB4, LOC124903233, GBA3, CD7, IVD, NPM3, PRSS54,
PRG4, KCNK10, ART3, FATE1, PLA2G4B, MEP1B, PCGF1, LCP1, SHKBP1, ZBTB48, CCDC33, CNDP1, SPATC1, MUC4, ARHGAP30, NOXO1, PARP15, AGR2, SMIM38, TRIM17, TRIM21, FAM169A, KBTBD11, RNF207, IQSEC3,
ANG, WNK4, MINAR1, CYP4F12, ABLIM3, TRABD2A, MXRA8, CSRP1, ARID3A, SLC5A2, SIX3, ZNF324B, EVC2, FAM156A, TTC12, TAPBPL, TMEM176B, HSPA12B, DUSP4, VLDLR, TNS1, LOC107986837, AANAT, ITK, C3orf80,
GPAA1, KLHDC9, ASB14, ADGRD1, NAV2
